# Methyldopa-325 mg/kg in Water-Rat-Liver-1d

Organism: Rattus norvegicus
Source: Enrichr library DrugMatrix
Set type: genes differentially expressed in rat or human cells and tissues after a compound
Resource: https://ntp.niehs.nih.gov/drugmatrix/

Up-regulated or higher (304):
Clns1a, Popdc2, Isyna1, Grpel1, Sc5d, Dus1l, Ets2, Gc, Creg1, Calm3, Serpina10, Cyp2e1, Apoa2, Ftcd, Ak3, Prph, Slc6a13, Ndufb10, Mmp2, Sult1a1, Cideb, Acaa2, Arl1, Txnip, Ybx1,
Gdi2, Ca3, Swi5, Fam162a, Gabarap, Ctla2a, C4bpb, Ppp1cc, Lyve1, Ppcs, Mag, Vkorc1, Snx3, Spcs3, Hsd3b7, Proc, Rmdn3, Mrpl9, Gne, Hadhb, Tmem248, Gsta3, Banf1, Retsat, Tst,
Clu, Mgat3, Creld2, Acaa1b, Ccl6, Fkbp1a, Pabir1, Kcna2, Sar1b, Nrbp2, Sumo3, Cmbl, Lamtor1, Apoa5, Serpina3n, Scn4a, G0s2, Eci3, Cyp3a9, Gfer, Myo9a, Ufsp2, Bcap31, Prdx1, Cpt1a,
Cox14, Atp5f1c, Zeb1, LOC120101643, Pgap6, Ppp1r3c, Rrp7a, Polr2i, Map2k5, Fmo3, Tram1, Tat, Ctss, Pttg1ip, Rapgef4, Snx24, Cycs, Csad, Hpn, Nedd4, Inhbe, Ppm1a, Fabp7, Pah, Pitpnb,
Ddx42, Clec4f, Mrps24, Glmp, Nr1h4, Guk1, Prxl2b, Nptxr, Decr1, Srd5a1, Rheb, Mfn2, Slc22a7, Eif4a1, Dusp2, Mdfic, Mxd4, Orm1, Mfsd2a, UGT1A6, Pgam1, Echs1, Amacr, Lgals8, Rhot1,
Sdf2l1, Nit1, Npm1, Dnajc3, Hmga2, Cisd1, Tmem97, Rpl10, Msmo1, Gmppa, Stmp1, Cfi, Herpud1, Lcn2, Eef2, Cope, Ppp3r1, Dapk1, Terf2ip, Tmed2, Copz1, Rab29, Atp2b1, Pck1, Ninj1,
Psma1, Baat, Ybx3, Dennd5a, HSD3B, Rab17, Hacl1, Tor1a, Tmem205, Arf4, Etfb, Fetub, Gda, C1qc, Ctsl, Apcs, Clp1, Tm4sf4, Psmd4, Atp6v0b, Serpina11, Ppp1ca, Chst10, Sult1e1, Dhrs1,
Capn15, Atp6v1f, Gjb1, Cpb2, S100b, LOC366772, Akr1d1, Clta, Irf1, Use1, Hrg, Serpina3m, Alb, Rpl6, Serpind1, Isca2, Serp1, Sert1, Emc3, Nupr1, Eif3h, Psmb4, Pnpla2, Adra2b, Retreg1,
C13h1orf115, Rps20, C1qb, Cxxc5, Rab6a, Stat3, Dstn, Id3, Vps51, Etf1, Fgb, Sec11a, C1h11orf98, Eif5, Serping1, Sephs2, Mgat2, Canx, Sqor, Kti12, Arf5, Icam1, Gtf2b, Glod5, Ube2g2,
Wsb2, Nme3, Idi1, Cp, Slc27a2, Chpt1, Osgin1, Wbp1l, Lamp2, Bri3, Srm, Pdia3, Cpn1, Pla1a, Cyp8b1, F5, Mrpl30, Cyb5a, Nfe2l2, Arhgap8, Jagn1, Snw1, SULT1C1, Fth1, Ddx27,
Tprg1l, Cavin3, Prelid1, Aldh16a1, Araf, Cyp2c22, Rraga, Pts, Smim14, Ang, Ppp4r3a, Sult2a1, Vmp1, Akr1a1, Cib1, Manf, Crat, Pecr, Agt, Pdia4, Faap24, C4bpa, Puf60, Rcl1, Commd5,
Akap4, Nt5e, Apoc1, P2ry2, Junb, Ctsd, Ctdsp1, Jam2, Sars1, Ddx6, Psme2, Msrb1, Psmd6, Adora3, Acsm2, Npc2, Eef1b2, Dnajc12, Hsd17b2, Slpi, Stard10, Nlgn2, Slc25a25, Mrps5, Pdpk1,
Nqo1, Sdc2, Abhd14b, Fmo5

Down-regulated or lower (296):
Atp5po, Apoa1, Gnb1, Ghdc, Ndufb8, Rnase4, Timm8a1, Pon1, Ddc, Psmb7, Acadm, Mtarc1, Tspan31, Mbl1, Lhpp, Ppa1, Pfdn5, Cela1, Rps11, Usp14, Cyp51, Os9, Snrnp25, St3gal6, Atp5pb,
Adi1, Pfkfb1, Ldha, Mpnd, Fads1, Ubl3, Dcxr, Rnls, Esd, Khk, Urah, Kynu, Abat, Dars1, Hadh, Gnmt, Cd74, Sub1, Glyatl2, Rps10, Ube2b, C3, Tmem256, Insig2, Fasn,
Naxd, Psma5, Akr1c14, Fbxw5, Uqcrc2, Hao2, Atp5mc2, Maob, Gbe1, Alad, Pklr, Abcc6, Slc39a8, Selenop, Echdc2, Uqcc2, Acox2, Hmgn1, Mrps23, Cdc50a, Secisbp2l, Abcb11, Mrpl16, Acadl, Urod,
Ugt2b15, Mdh2, Tbca, Ctsf, Nr1h3, Ndufa3, Fahd2a, Rps17, Tyrobp, Ndufa5, Cyp3a23-3a1, Enpep, Tubb5, Babam2, C5h1orf210, Mgst1, LOC679725, Tbce, Fmo1, Selenow, Atp5mc3, Itih3, Ndufv2, Ppdpf, C17h6orf62-ps1,
Inpp5b, Vamp4, Rbbp7, Rnf128, Rpl32, Ugdh, LOC685548, Katnbl1, S100a16, Acadvl, Xpo7, Timm10, Acox1, Lcat, Cyp1a2, Gamt, Rps8, C18h18orf32, Mif, H1f0, Timm13, Sod1, Pmvk, Zfand6, Fcna,
Reln, Hprt1, Dusp11, Chmp5, Ldhal1, Carhsp1, Cd14, Cd1d1, Acat1, Cdh1, Rbis, Cth, Selenbp1, Nedd4l, Rps6, Ibsp, Asgr1, Clk4, Nme2, Lias, Ptgr1, Upb1, Tspan12, Gadd45gip1, Bola1,
Rarres2, Smad5, Rpl39, Mpc1, Erlin1, Gckr, Pold4, Abi1, Pacc1, Apoe, P4hb, Csrp1, Pyroxd2, Pfdn1, Acly, Vdac2, Mrpl15, Htra1, Cox7b, Ethe1, Mrpl18, Ttc13, Adtrp, RGD1561181, Ahcy,
Scp2, Rbp1, Rps19, Ebpl, Aox1, Hsd17b6, Acsl4, Lipc, Nae1, Gsta2, Slc22a1, Mrps33, Wfdc2, Adh1c, Dhtkd1, Tmem176a, Crym, Nfib, Dpys, Abhd8, Pigr, Rida, Acy1, Mpst, Ca5a,
Ran, Lamtor2, Pgrmc1, Asic3, Fabp1, Fads2, Plg, Cyp3a18, Cdo1, Marchf6, Hp, Gars1, Abcc2, Otc, Nedd8, Arap1, Lrp1, Wdr83os, Tln2, Tmem14c, Pbld1, Hibadh, Rdh16, Stac3, Ankrd13c,
Mgmt, Csde1, Slc22a18, Anpep, Gucy1b2, Ttn, Shmt2, Mrpl11, Bckdhb, Dnajc15, Selenof, Tubb4b, Dctpp1, Yipf1, Ndufb5, Enpp3, Sdhb, Me1, Atp5f1a, Rbm8a, Mrpl17, Cyp2c11, Pccb, Pgk1, Hspe1,
Cyp2a2, Manba, Tsku, Atp5mc1, Psmc2, Psma6, Lamp1, Spp2, Pemt, Rrbp1, Txndc12, Myh9, RT1-Da, Serpina3c, Smim8, G6pc1, Psma2, Gstm1, Trap1, Aadac, Cyp2f4, Cpq, Sparc, Tsc22d1, Pxmp2,
Enpp2, RGD1564906, Mtarc2, Cbr4, Rpl12, Acp2, Samm50, Ppif, Cops9, Slc37a4, Rpl10a, Psmb3, Cxcl12, Papss2, Ephx1, Stmn1, Serpini2, Chchd3, Bkgd, Nrep, Dgat2
